Gene set: BRD-K76892938
Species: Homo sapiens
Database: Harmonizome dataset LINCS L1000 CMAP Chemical Perturbation Consensus Signatures
Set type: small molecule perturbation
Association: gene-small molecule associations by differential expression of gene following small molecule perturbation
Measurement: gene expression by L1000 assay

Increased expression (38):
- TLK2 (tousled like kinase 2)
- TMPRSS11E (transmembrane serine protease 11E)
- RBM34 (RNA binding motif protein 34)
- RAB5A (RAB5A, member RAS oncogene family)
- ZNF675 (zinc finger protein 675)
- CRCT1 (cysteine rich C-terminal 1)
- ZNF132 (zinc finger protein 132)
- SLC26A4 (solute carrier family 26 member 4)
- CLIC3 (CLIC family member 3)
- NPRL2 (NPR2 like, GATOR1 complex subunit)
- ZNF493 (zinc finger protein 493)
- H2AZ2 (H2A.Z variant histone 2)
- RAB3A (RAB3A, member RAS oncogene family)
- ENO2 (enolase 2)
- ZNF208 (zinc finger protein 208)
- ARIH1 (ariadne RBR E3 ubiquitin protein ligase 1)
- RHCG (Rh family C glycoprotein)
- MRPL36 (mitochondrial ribosomal protein L36)
- H2BC9 (H2B clustered histone 9)
- H2BC15 (H2B clustered histone 15)
- CBR3 (carbonyl reductase 3)
- PITPNA (phosphatidylinositol transfer protein alpha)
- TDRD3 (tudor domain containing 3)
- EML2 (EMAP like 2)
- PCP4 (Purkinje cell protein 4)
- WDR82 (WD repeat domain 82)
- USP7 (ubiquitin specific peptidase 7)
- DGKE (diacylglycerol kinase epsilon)
- ENDOU (endonuclease, poly(U) specific)
- ARHGAP5 (Rho GTPase activating protein 5)
- CLEC2D (C-type lectin domain family 2 member D)
- NFYB (nuclear transcription factor Y subunit beta)
- HSPB6 (heat shock protein family B (small) member 6)
- TSC22D2 (TSC22 domain family member 2)
- KLK13 (kallikrein related peptidase 13)
- H3-3B (H3.3 histone B)
- PWP1 (PWP1 homolog, endonuclein)
- SAP30BP (SAP30 binding protein)

Decreased expression (68):
CANT1, RRH, PDHX, CETN1, OR12D3, IL17RB, LGR4, KCTD12, OR1F1, IFNA17, CD180, ABCC3, SIGLEC8, CLEC4M, SIGLEC7, SLCO3A1, HCLS1, GATA3, COLEC10, TNFSF8, OR10H3, DUSP2, SSUH2, EFNA5, HOXC11,
BCL2L14, MPPED1, TOX, GRB7, ARHGEF40, CXCR1, AP2B1, ATP7B, PLXNA1, AFF2, ANPEP, B4GALT5, TAS2R3, SYBU, OPRL1, EXT1, IL1RAPL2, KCNA10, ITIH2, OR6A2, NR0B1, PHOX2B, PAMR1, SLC22A1, ADORA3,
SLCO1A2, GRM6, NCR2, NTNG1, CD300C, NR0B2, FEZ1, COL9A1, CEP72, FPR2, CDC42EP2, ITGB8, DSCR4, WNT5A, CPB1, SSPN, POMGNT1, SERPINA5
